CPC015 A375 6H-nocodazole-10.0
Homo sapiens, Enrichr library LINCS L1000 Chem Pert

Set type: genes differentially expressed after treatment with a drug or compound
Resource: https://clue.io/

Up-regulated or higher (77):
ACKR4, ALDH3A2, ALDH7A1, ANXA11, AP2S1, APBA1, APC2, APLNR, ATOSB, ATP6V1D, BAIAP2, BMP10, C11orf71, C1orf35, C6orf62, CACNG4, CACNG5, CCDC59, CDC14A, CENPS, COL19A1, CROCC, CTBP2, CYP2W1, CYP51A1,
DCAF11, DCTN5, DDX28, DGCR11, DMWD, DRAM1, DTX2, ECPAS, EDEM3, EDNRB, EHD2, EPOR, ERG, ETHE1, EZH2, FBXO9, FRZB, GAPDH, GOLGA1, GPR22, HEMK1, HINT1, HOMER2, HTR3A, IFNW1,
INO80B, IQGAP1, KIAA0319L, KIF18B, LDAH, LHX1, LSM14A, MARS1, MTERF3, NOSIP, NR0B1, NR0B2, OR10J1, PIGF, PLEKHH3, PPCDC, PPP1R17, PRCP, PRKAA2, SHTN1, SLC14A2, SMNDC1, SQOR, TBC1D13, TCERG1,
TGFB1, TIMM9

Down-regulated or lower (60):
ACTL6B, GAPDH, CD81, CD86, PTK2B, ASAP3, ZPBP, VIPAS39, ZSCAN16, ZNF783, HDAC6, ZSCAN12, ZZEF1, APEH, GPC1, BBS4, EGFR, CASKIN2, ZNHIT6, MTCL1, CA4, BMP8A, EI24, GNA11, CD8A,
WNT7A, ALDH18A1, CDKN1C, HIF1A, MELK, ZNHIT2, CDC14B, CALU, PKLR, BABAM2, ADH5, GYS1, DNASE1L1, ADI1, ZYX, REEP4, EBP, GUCY1B1, ANGPT2, CARMIL1, GPRASP3, EHD1, WSB2, MVB12B, ZNHIT3,
ATXN7L1, ZNF839, DPT, ZNF79, INHBE, ENPP1, AICDA, TMEM97, DNAJB1, BCAP29
